GSE195503 3 V 2 PROGESTERONE HUMAN (part 2 of 2)
Homo sapiens, Enrichr library RummaGEO DrugPerturbations 2025

Study: GSE195503
Set type: genes differentially expressed after treatment with a drug or compound
Resource: https://rummageo.com/

Down-regulated or lower, continued:
CAPN5, CARHSP1, CARNS1, CASTOR1, CBX1, CBX2, CCDC167, CCDC25, CCDC50, CCDC80, CCDC93, CCHCR1, CCNB1IP1, CCNE1, CCNE2, CCNG1, CCSER2, CCT2, CD151, CD274, CD2BP2, CD63, CDC42SE1, CDC6, CDCA7L,
CDH24, CDH6, CDIPT, CDK2, CDK4, CDKL2, CDKN1B, CDKN1C, CDKN2A, CDKN2C, CDKN2D, CDON, CDR2, CELA2A, CELF2, CELSR3, CEMIP2, CENPB, CENPH, CENPI, CENPX, CEP15, CEP85, CEP89, CERS1,
CERT1, CETN2, CFAP126, CFAP221, CFAP418, CFAP47, CFL2, CHCHD10, CHCHD2, CHD6, CHML, CHMP2A, CHMP2B, CHMP6, CHORDC1, CHRM2, CHRM3, CHST1, CHST12, CHUK, CIAO3, CIB2, CIRBP, CISD1, CKMT1A,
CLCN3, CLDN11, CLEC4C, CLIC1, CLIP4, CLSPN, CLSTN1, CLSTN3, CLU, CLVS1, CMC4, CMTM4, CNKSR2, CNKSR3, CNN1, CNN3, CNOT11, CNOT7, CNPY4, CNRIP1, CNTN1, COBLL1, COL12A1, COL2A1, COL3A1,
COL5A3, COL8A2, COMMD3, COMT, COPS3, COPS7A, COPZ1, COPZ2, COQ7, CORIN, CORO1A, CORO1B, CORO1C, COX4I1, COX6A1, COX7A2L, COX7B, COX7C, COX8A, CPA4, CPNE3, CREB3L4, CRIM1, CRISPLD1, CRLS1,
CRTC3, CRY1, CSDC2, CSDE1, CSRP2, CSTF3, CTDSP2, CTNNAL1, CTPS1, CTSF, CUL4B, CUTA, CXADR, CXCL6, CYB561D1, CYB5B, CYB5R3, CYB5R5, CYBA, CYBRD1, CYLD, CYP24A1, CYP2U1, CYP51A1, CYSTM1,
CYTH3, CZIB, DAB2, DACT1, DAD1, DAPK1, DBI, DBN1, DBNDD1, DBNL, DCAF16, DCN, DCTN2, DCTN3, DCTN5, DCTPP1, DCXR, DECR1, DENND1B, DENND4A, DENND5A, DEPDC1B, DESI2, DHCR24, DHCR7,
DHFR, DHTKD1, DIPK1A, DIRAS1, DKK1, DLC1, DLK2, DMRTA1, DNAAF19, DNAJB2, DNAJB4, DNAJC14, DNAJC18, DNAJC19, DNAJC22, DNAJC25-GNG10, DNAJC6, DNASE1L1, DNM1, DNPH1, DOCK11, DOCK5, DOK5, DOK7, DPF1,
DPH6, DPP4, DPY19L1, DPY19L3, DPY19L4, DPYD, DPYSL3, DRP2, DSE, DSN1, DSTYK, DTD1, DTWD2, DTX3, DTYMK, DUSP12, DUSP14, DUSP16, DUSP22, DUSP3, DUSP8, DUT, DVL2, DVL3, DYNC2I2,
DYNLT1, DZIP1, E2F5, E2F7, EBF4, ECHS1, ECI2, EDF1, EDIL3, EEF1A2, EFL1, EFNA5, EFNB3, EHD2, EHHADH, EID1, EID2, EIF1AD, EIF2S2, EIF2S3, EIF4B, EIF4E3, ELF4, ELOB, ELOF1,
ELOVL6, ELOVL7, EMB, EMSY, ENAH, ENPP1, ENSA, ENTPD4, ENTREP3, EPB41, EPB41L2, EPB41L5, EPHA3, EPHB2, EPSTI1, ERBB3, ERBIN, ERCC2, ERG28, ERGIC1, ERICH5, ERVK3-1, ESD, ESPL1, ESR1,
ETF1, ETFA, ETNK1, ETNK2, EVI5, EXD2, EXO1, EXOC6, EXOC6B, EXOC7, EXT1, EXTL3, EYA3, F2R, F2RL2, FA2H, FADD, FADS2, FAHD1, FAHD2A, FAIM, FAM110B, FAM111B, FAM114A1, FAM117B,
FAM131A, FAM131B, FAM171A1, FAM20B, FAM219B, FAM220A, FAM50A, FAM53C, FAM78B, FARP2, FASN, FAT3, FAXC, FBLIM1, FBLN7, FBXL12, FBXO28, FBXO34, FBXO7, FBXO9, FBXW11, FBXW2, FCGRT, FCHO1, FDFT1,
FDPS, FDX2, FECH, FEN1, FERMT2, FGF13, FGF18, FGF23, FGF7, FGFRL1, FHDC1, FHIP2B, FIBCD1, FIBIN, FIG4, FIGN, FILIP1L, FKBP10, FKBP14, FKBP3, FKRP, FLRT3, FMN2, FMNL1, FN3KRP,
FNDC4, FNIP2, FOXO3, FOXP1, FRMD4A, FRMD6, FSD1, FST, FSTL1, FSTL3, FTH1, FTL, FTSJ3, FUCA2, FUNDC2, FXR2, FYN, FZD6, G3BP2, GABARAP, GABARAPL1, GABRA3, GAL3ST1, GALC, GALE,
GALK1, GALK2, GALNT17, GALNT5, GALNT6, GART, GATA6, GCAT, GCNT1, GCSAM, GDAP1, GFM2, GGPS1, GGT7, GID8, GINS1, GINS2, GIPC1, GIPC3, GJD3, GKN1, GLCE, GLIPR2, GLIS3, GLRB,
GLRX2, GM2A, GMNN, GMPPA, GMPR, GNAI1, GNB2, GNE, GNG10, GNG11, GNG12, GNG4, GNG7, GNL1, GNPDA1, GNPNAT1, GNS, GOLM1, GOSR2, GPAA1, GPALPP1, GPAM, GPATCH11, GPC6, GPER1,
GPN1, GPNMB, GPR162, GPR173, GPRASP2, GPRC5A, GPRC5B, GPS1, GPX4, GRHL1, GRINA, GSDME, GSK3B, GSTK1, GSTM3, GSTP1, GSTT1, GSX2, GTF2A2, GTF2H5, GTF3C5, GTSE1, H1-0, H1-10, H2AZ1,
H2BC12, H3C7, HACD1, HACD4, HADH, HAND2, HAUS2, HBEGF, HDAC1, HDAC2, HDAC3, HDAC5, HDDC3, HDGF, HEATR5A, HEBP1, HEBP2, HECTD3, HEG1, HERPUD1, HES6, HIBADH, HIC1, HIGD2A, HINT3,
HIP1, HIPK1, HIRA, HLA-DMA, HLA-DRB3, HMGB3, HMGCR, HMGCS1, HMGN1, HMGN4, HNRNPA0, HNRNPF, HNRNPR, HOOK2, HOXA10, HOXA5, HOXA9, HOXB9, HOXC6, HOXC8, HS2ST1, HSD17B7, HSDL1, HTR1D, HTRA1,
HTRA2, HUNK, HYI, ID4, IDH3B, IDI1, IFI27L1, IFI27L2, IFNGR2, IFT20, IFT52, IKBKB, IL11, IL17RC, IL17RD, ILDR2, IMPDH2, INIP, INKA2, INPP5E, INPP5K, INSIG1, INSR, IP6K1, IPO9,
IQGAP1, IREB2, IRF5, ISG20L2, ITGA11, ITGA7, ITGB8, JAGN1, JAM3, JOSD1, JPT1, JPT2, JUND, KALRN, KANK2, KAT2B, KAT6A, KCNA1, KCND1, KCNE3, KCNIP3, KCTD17, KCTD20, KCTD3, KCTD5,
KCTD8, KDELR3, KGD4, KHK, KIAA1191, KIF3C, KIF5B, KIF5C, KIFAP3, KIRREL3, KLF16, KLF2, KLF5, KLHL23, KLHL29, KLHL4, KMT5A, KRR1, KRT7, KXD1, KYAT3, LACTB, LAD1, LAMP1, LAMTOR1,
LAPTM4B, LARP6, LAYN, LCMT1, LCMT2, LDB2, LDLR, LHFPL6, LHX9, LIMA1, LIMCH1, LIPH, LKAAEAR1, LLGL1, LLGL2, LMAN2, LMBR1, LMBRD1, LMBRD2, LMCD1, LMNB2, LNX2, LPCAT1, LPCAT3, LPIN1,
LRATD2, LRCH2, LRCH3, LRRC1, LRRC14, LRRC2, LRRC45, LRRC57, LRRC7, LRRC8A, LRRC8D, LRRN1, LRRN4, LRRN4CL, LRRTM3, LSAMP, LSM11, LSM14B, LSM2, LSM3, LSM4, LTA4H, LTBP4, LUM, LURAP1L,
LUZP1, LUZP2, LXN, LYPLAL1, LYSMD1, LZTS3, M6PR, MACROD1, MACROH2A1, MAD2L2, MAF, MAGED1, MAGEF1, MAGI3, MAL2, MAML2, MAMSTR, MAN2A2, MAP1LC3A, MAP2K4, MAP3K13, MAP3K2, MAP3K7, MAP3K7CL, MAP7D1,
MAPDA, MAPK12, MAPK14, MAPK8IP2, MAPKAP1, MAPKAPK3, MAPRE2, MARCHF3, MARCHF5, MARCHF9, MARCKS, MARVELD1, MARVELD2, MASTL, MATN2, MAVS, MB21D2, MBOAT2, MBOAT7, MCAM, MCM3, MCM4, MCM5, MCM7, MCRIP1,
MCTS1, MCU, MED24, MED25, MEDAG, MEGF9, MEIS1, MEIS2, MEIS3, MELTF, MEST, METTL14, MEX3B, MEX3D, MFAP3, MFN2, MFSD6, MGST1, MGST3, MIA3, MICALL1, MICB, MID1IP1, MINDY2, MITF,
MIURF, MKNK1, MKX, MLEC, MMAB, MMP15, MMP16, MMP19, MMP24OS, MMUT, MNS1, MOB1A, MOCS2, MON1A, MON1B, MORN4, MOXD1, MPC2, MPLKIP, MPV17, MROH1, MRPL30, MRPL39, MRPL41, MRPL42,
MRPL49, MRPL51, MRPL52, MRPS11, MRPS14, MRPS16, MRPS18B, MRPS2, MRPS27, MRTFA, MSH6, MSI2, MSL3B, MSMO1, MT2A, MTCH1, MTCL1, MTHFD1, MTHFR, MTMR1, MTMR10, MTMR12, MTMR4, MTUS1, MUSK,
MVD, MVK, MXD3, MXRA7, MYBL2, MYCBP2, MYH10, MYL6, MYL6B, MYLK, MYO1B, MYO5A, MYO5C, MYOD1, MYORG, MYRF, MZT2A, MZT2B, NAA40, NAA50, NABP2, NACAD, NACC2, NADK, NAGA,
NALF1, NAP1L1, NAT14, NBPF3, NBR1, NCAPD3, NCBP1, NCBP2, NCOA3, NCOA4, NCR3LG1, NDFIP2, NDRG2, NDRG3, NDUFA1, NDUFA11, NDUFA2, NDUFA6, NDUFB1, NDUFB10, NDUFB11, NDUFB8, NDUFB9, NDUFC2, NDUFV3,
NEBL, NEDD8, NEGR1, NEIL3, NEK1, NEK6, NEK7, NEK9, NELFE, NEURL1, NEXN, NF2, NFASC, NFATC3, NFIL3, NFYB, NHLRC1, NHS, NHSL3, NID2, NINJ1, NIPAL3, NIPSNAP2, NIPSNAP3A, NIT1,
NMT2, NNAT, NNT, NOLC1, NONO, NOTUM, NPC2, NPLOC4, NPPB, NPPC, NPR2, NPTXR, NPY, NR1D2, NR2F1, NR2F2, NRBP2, NRGN, NRM, NRSN2, NSD3, NSDHL, NSF, NT5C1B-RDH14, NT5C3B,
NT5DC2, NUDT14, NUDT5, NXN, NXPE3, NXPH3, OAT, OAZ1, OCEL1, OCLN, ODAD2, OGFRL1, OLA1, OLFML2A, OLR1, ORAI2, OSBPL11, OSBPL8, OSBPL9, OSGEP, OSGIN2, OSR1, OTUB2, OTULINL, OXTR,
P3H4, P4HA3, P4HTM, PABIR2, PACSIN1, PADI1, PAFAH1B1, PAFAH1B3, PAFAH2, PAGR1, PALLD, PALM, PALM2AKAP2, PAM16, PAMR1, PANK3, PAPLN, PARK7, PARP6, PATJ, PAWR, PCCA, PCCB, PCDH10, PCDHB11,
PCDHGA9, PCDHGB2, PCDHGC3, PCGF3, PCGF5, PCLAF, PCNX3, PCYT2, PDCD4, PDE1C, PDE4A, PDE5A, PDGFC, PDGFD, PDGFRA, PDHA1, PDK2, PDLIM1, PDPK1, PDPN, PDRG1, PDZD11, PDZD8, PEA15, PEBP1,
PEF1, PEX2, PEX26, PEX6, PFDN5, PFKFB2, PFKM, PFN2, PGAP4, PGBD1, PGGT1B, PGM2L1, PGM5, PGPEP1, PGRMC1, PGRMC2, PHACTR1, PHC1, PHF1, PHKB, PHLDB2, PICK1, PIGS, PIN4, PINK1,
PIP5K1A, PITX2, PJA1, PKDCC, PKIG, PKN2, PKNOX1, PKP2, PKP4, PLA2G12A, PLA2G15, PLCB4, PLCXD2, PLEKHA1, PLEKHA5, PLEKHA7, PLEKHF2, PLEKHG2, PLEKHJ1, PLEKHM1, PLEKHO2, PLGRKT, PLPP1, PLS3, PLXNA3,
PM20D2, PMEPA1, PMPCB, PNKD, PNMA2, PNRC1, PNRC2, POFUT1, POGLUT1, POLA1, POLDIP3, POLR1A, POMT2, POP5, POPDC1, POSTN, PPA1, PPFIBP1, PPM1F, PPP1R21, PPP1R7, PPP2R1B, PPP2R3A, PPP4R4, PPT2,
PPY, PRADC1, PRCP, PRDX2, PREB, PRELID2, PRELID3B, PREX1, PRG2, PRKAA2, PRKACB, PRKAG1, PRKAG2, PRKAR1A, PRKAR2A, PRKCA, PRKD1, PRMT6, PROCR, PRPF19, PRPS1L1, PRPS2, PRR16, PRR27, PRR3,
PRR36, PRRG1, PRRG4, PRUNE2, PRXL2B, PSG4, PSG6, PSME3IP1, PTGFR, PTGR1, PTK7, PTN, PTPMT1, PTPRA, PTPRQ, PXDC1, PXMP4, PXYLP1, PYGO1, QPCT, QPRT, RAB10, RAB11FIP1, RAB13, RAB15,
RAB17, RAB1B, RAB22A, RAB26, RAB27A, RAB30, RAB32, RAB34, RAB38, RAB3IP, RAB5IF, RAB6B, RAB8B, RABAC1, RABGAP1, RABL3, RAD18, RAD51AP1, RAD51D, RAI14, RAI2, RAMP1, RANBP9, RARG, RASGRP3,
RAVER2, RBBP7, RBFOX2, RBM12, RBM23, RBMS3, RBPMS, REC8, REEP1, RELCH, RELL2, RER1, RFC2, RFLNB, RFX2, RFXANK, RGL3, RGMB, RGS9BP, RHOB, RHOU, RIC1, RIMS3, RIPK2, RIPOR2,
RMND5A, RMND5B, RNASE3, RNASEH2A, RNF10, RNF103-CHMP3, RNF11, RNF115, RNF139, RNF144B, RNF145, RNF167, RNF168, RNF185, RNF220, RNF41, RNFT2, RNMT, ROMO1, RPL13A, RPL14, RPL15, RPL17-C18orf32, RPLP0, RPRD1B,
RPS20, RPS27L, RPS5, RPS6KA6, RPS6KC1, RPSA, RRAGC, RRAS, RRAS2, RRM2, RRN3, RSAD1, RTKN2, RTL3, RTL6, RTL8A, RTL8C, RTN3, RUFY2, RUNX1T1, RUSC1, RWDD1, S100A13, S100A6, S100PBP,
SAE1, SAMD12, SAMD4A, SAMHD1, SBDS, SBSPON, SCARA3, SCCPDH, SCD, SCD5, SCGB1A1, SCLY, SCN9A, SCOC, SCRN3, SDC2, SDHC, SDHD, SEC14L2, SEC14L6, SEC22B, SEC22C, SEC23A, SEC24D, SEC61B,
SECTM1, SEL1L3, SELENOI, SELENOP, SEMA5A, SEMA6C, SENP2, SENP3, SEPTIN10, SEPTIN11, SEPTIN2, SEPTIN8, SERAC1, SESTD1, SETD5, SF3A3, SFT2D1, SGCB, SGCD, SGMS2, SGPP1, SGTB, SH3BGRL2, SH3BP4, SH3D19,
SHARPIN, SHC2, SHISAL1, SHMT1, SHPK, SIK2, SIKE1, SINHCAF, SIVA1, SKA1, SKAP2, SLAIN2, SLC10A3, SLC16A2, SLC17A5, SLC18B1, SLC20A2, SLC22A5, SLC25A10, SLC25A21, SLC25A29, SLC25A39, SLC25A42, SLC27A2, SLC27A4,
SLC29A2, SLC29A4, SLC2A4RG, SLC2A6, SLC30A2, SLC31A1, SLC33A2, SLC35A4, SLC35B2, SLC35D4, SLC36A1, SLC37A4, SLC38A1, SLC38A3, SLC38A5, SLC39A1, SLC39A14, SLC41A2, SLC41A3, SLC44A2, SLC4A4, SLC50A1, SLC9A3, SLCO3A1, SLCO4C1,
SLFN11, SLFN5, SLU7, SMARCA1, SMARCD3, SMC1A, SMIM12, SMIM29, SMOX, SMPD4, SMPDL3B, SMUG1, SNAP23, SNAP29, SNAPIN, SND1, SNRNP25, SNRNP70, SNRPD2, SNRPN, SNX1, SNX11, SNX12, SNX6, SNX7,
SOAT2, SOCS5, SPACA6, SPC24, SPCS1, SPINT2, SPIRE1, SPOCK1, SPOCK3, SPRYD4, SPTLC2, SPTLC3, SPTY2D1, SPX, SQLE, SREK1IP1, SRFBP1, SRGAP2, SRP14, SRP19, SRPX, SRPX2, SRRD, SSBP2, SSH2,
SSH3, SSMEM1, STAMBP, STARD13, STARD5, STARD7, STAT5B, STAU2, STEAP3, STK17B, STK38, STK39, STK4, STOML1, STON1, STRADA, STRADB, STRIP2, STX11, STX2, STXBP6, STYX, STYXL1, SUMO2, SUPT16H,
SUPT3H, SUPT4H1, SUZ12, SV2A, SVEP1, SVIP, SYNC, SYNE1, SYNGR1, SYT12, TAF1, TAF10, TAF12, TAF15, TAF2, TAF7, TAF9B, TAGLN2, TAOK2, TBC1D13, TBC1D24, TBC1D2B, TBC1D9, TCEA2, TCEAL7,
TCEAL9, TCF19, TCF7L2, TCTA, TDRD7, TEKT4, TENT5B, TENT5C, TES, TEX261, TEX30, TFAP2A, TFDP1, TGFB2, THAP12, THBS3, THEMIS2, THOC5, THSD7A, THUMPD3, THY1, TIGD2, TIGD3, TIMM10B, TIMM50,
TINAGL1, TKT, TLE1, TLE2, TLL1, TLX2, TM4SF4, TM7SF2, TMEM106C, TMEM107, TMEM123, TMEM141, TMEM14C, TMEM154, TMEM160, TMEM167B, TMEM200B, TMEM203, TMEM214, TMEM216, TMEM219, TMEM248, TMEM255A, TMEM256, TMEM37,
TMEM43, TMEM47, TMEM65, TMEM70, TMEM86A, TMEM94, TMEM97, TMEM98, TMOD2, TMPRSS15, TMSB15B, TMSB15C, TMT1A, TNFAIP1, TOB2, TOLLIP, TOMM40L, TOMM6, TOP6BL, TOR1B, TOX4, TP53BP2, TP53INP2, TPD52, TPGS2,
TPM1, TPM2, TPMT, TPRG1L, TPST1, TRAF7, TRAM1, TRAPPC1, TRAPPC2L, TRAPPC6A, TRDMT1, TRHDE, TRIB3, TRIM25, TRIM37, TRIM58, TRIP6, TRMT11, TRMT2B, TRMU, TRNP1, TRO, TRPC4, TSC22D2, TSPAN14,
TSPAN3, TSPAN31, TSPAN6, TSPO, TSPYL4, TTC33, TTC4, TTC7B, TTF2, TTLL4, TTLL7, TTPAL, TUBA1A, TUBA4A, TUBB, TUBB2A, TUBB2B, TUBG1, TUFT1, TXNDC16, TXNRD1, UAP1L1, UBA2, UBC, UBE2N,
UBE3B, UBE3C, UBIAD1, UBL4A, UBN1, UBR7, UCHL3, UCK1, UCP2, UHMK1, UNC45A, UNC5C, UNG, UPK1B, UQCRB, UQCRC2, UQCRQ, UROD, UROS, USP1, USP12, USP4, USP46, USP49, UTP4,
UXT, VAMP3, VAMP8, VASH1, VASH2, VAT1, VAT1L, VCF1, VGLL3, VIT, VPS18, VPS26C, VPS29, VPS35L, VSIG10, WASF2, WBP1, WDFY1, WDR13, WDR35, WDR44, WDR46, WDR76, WNT2B, WNT7B,
WSB2, WWTR1, XPO6, XRCC5, YAP1, YIPF6, YKT6, YTHDF3, YWHAG, YWHAH, YWHAZ, YY1, ZBED3, ZBTB41, ZBTB5, ZCCHC24, ZDHHC4, ZEB2, ZFHX4, ZFPM2, ZFYVE21, ZHX1, ZHX3, ZKSCAN2, ZNF207,
ZNF211, ZNF22, ZNF286A, ZNF324, ZNF365, ZNF426, ZNF428, ZNF433, ZNF473, ZNF48, ZNF503, ZNF512B, ZNF558, ZNF598, ZNF620, ZNF641, ZNF655, ZNF660, ZNF664, ZNF706, ZNF829, ZRANB1, ZXDB, ZYG11B, ZYX
